# CPC011 VCAP 6H-oligomycin c-10.0

Organism: Homo sapiens
Source: Enrichr library LINCS L1000 Chem Pert
Set type: genes differentially expressed after treatment with a drug or compound
Resource: https://clue.io/

Up-regulated or higher (51):
- ADH5 (alcohol dehydrogenase 5 (class III), chi polypeptide)
- ARHGAP28 (Rho GTPase activating protein 28)
- BATF (basic leucine zipper ATF-like transcription factor)
- BCAT2 (branched chain amino acid transaminase 2)
- C1orf56 (chromosome 1 open reading frame 56)
- CA12 (carbonic anhydrase 12)
- CASP10 (caspase 10)
- CBFA2T2 (CBFA2/RUNX1 partner transcriptional co-repressor 2)
- CEP72 (centrosomal protein 72)
- CHRDL1 (chordin like 1)
- CRTAP (cartilage associated protein)
- CTRB2 (chymotrypsinogen B2)
- DSG2 (desmoglein 2)
- EDA2R (ectodysplasin A2 receptor)
- EP400 (E1A binding protein p400)
- GNB5 (G protein subunit beta 5)
- ITGA5 (integrin subunit alpha 5)
- KIAA0509
- LILRB3 (leukocyte immunoglobulin like receptor B3)
- NAXD (NAD(P)HX dehydratase)
- NOTCH1 (notch receptor 1)
- NPAS2 (neuronal PAS domain protein 2)
- NPEPL1 (aminopeptidase like 1)
- PKLR (pyruvate kinase L/R)
- PLXDC1 (plexin domain containing 1)
- PLXNA1 (plexin A1)
- PLXNB1 (plexin B1)
- PPP1R14B (protein phosphatase 1 regulatory inhibitor subunit 14B)
- PRX (periaxin)
- REEP4 (receptor accessory protein 4)
- RFPL2 (ret finger protein like 2)
- RFX1 (regulatory factor X1)
- RPA1 (replication protein A1)
- RPL18 (ribosomal protein L18)
- RREB1 (ras responsive element binding protein 1)
- SERPINB13 (serpin family B member 13)
- SGF29 (SAGA complex associated factor 29)
- SIKE1 (suppressor of IKBKE 1)
- SLC29A1 (solute carrier family 29 member 1 (Augustine blood group))
- SLC30A10 (solute carrier family 30 member 10)
- SLC3A2 (solute carrier family 3 member 2)
- SNAPC3 (small nuclear RNA activating complex polypeptide 3)
- SOD2 (superoxide dismutase 2)
- SPINK2 (serine peptidase inhibitor Kazal type 2)
- SPPL2B (signal peptide peptidase like 2B)
- SQLE (squalene epoxidase)
- SRC (SRC proto-oncogene, non-receptor tyrosine kinase)
- SSTR3 (somatostatin receptor 3)
- TPM1 (tropomyosin 1)
- WNT7A (Wnt family member 7A)
- WSB2 (WD repeat and SOCS box containing 2)

Down-regulated or lower (8):
AHCYL2, AP3D1, CCDC144A, CPA2, MAN2B1, PLS1, VCL, WASHC3
